Organism: Homo sapiens
Source: Enrichr library LINCS L1000 Chem Pert Consensus Sigs
Set type: genes differentially expressed after treatment with a drug or compound
Resource: https://maayanlab.cloud/sigcom-lincs/#/Download

Up-regulated or higher (249):
EXT1, SLCO4A1, FSCN1, ORC1, RARRES2, SNX5, CCDC86, TGFB1, SLC39A8, PAFAH1B1, PSMF1, IL17RB, UBE2G2, HLA-DPB1, ITM2C, APOA2, CDCP1, DAXX, ITPR3, APOBEC3G, POGLUT2, NMU, CYTIP, YTHDF1, FGFR3,
IL13RA2, ZNF586, SCAF11, NXN, ACKR3, ACSL5, TESK1, CXCR4, MARCKS, USP7, PRDX4, ADH1C, IRAK3, PTGER4, CHN2, ACOT7, FKBP14, ID1, PAK2, SDC2, INSIG2, ZWINT, COL6A2, HLA-DPA1, GOLT1B,
PCNA, CHST2, IFI44, CSE1L, MEST, SLC37A4, KYNU, SLC39A14, AMIGO2, FKBP1A, FRZB, SMAD7, SNRPB2, XPO7, ADH5, IARS2, AKR1B10, MFAP4, ESF1, FGFR2, SHLD2, GNPTAB, FADS3, JCHAIN, FABP1,
SLC3A1, FAM13A, GUCY1A1, P2RX5, ARG2, SFRP1, CHIC2, MAN1A1, SMAD1, NSFL1C, HSPA8, CHN1, SAMSN1, SNX10, ZNF395, IDO1, GNA11, HPRT1, MGLL, AGPAT5, FBXL12, TBL1XR1, FKBP5, CAMK2N1, SPON1,
SHC1, CHST15, RCAN2, PELO, C7, CPOX, FOXF1, SST, CARMIL1, IFI30, PWP2, TDP2, SNRPB, DNASE1L3, EPHB2, FGFR1, LAMB1, CAMKK2, SPINK1, DSE, ANXA4, RACGAP1, AKR1C1, BIRC3, OGN,
GPC3, MECOM, ID3, OAT, LSM5, IFNGR2, CLIC2, PTTG1IP, BTG3, SKAP2, PPP2R3C, PIGB, NPTX1, SERPINA1, APOB, C2CD2, COL6A1, ZNF83, ENPEP, ANPEP, PLA2G2A, ADIRF, ANKRD10, NBL1, APOA1,
CPE, BMPR1A, IFNGR1, APOH, PCK1, CCK, PDE2A, CD40, AXL, CSNK2A1, SLBP, SDC4, STC1, TPI1, RANBP1, SMCHD1, TOX3, SLC6A8, PDE8A, LGR4, TPBG, RPN2, GRK5, MN1, PFKL,
PID1, RASSF2, ABCC4, PGAM1, LAP3, NXT1, PITPNB, EIF2S3, ATP1B3, HPGD, RPL10, SLC20A1, ITSN1, FOXF2, TNFAIP6, SNAP25, LGALS3BP, TSR1, FKBP4, TFPI, AKR1C3, ARNT2, PTGIS, IL27RA, APLP2,
DNAJA3, LCP1, CST3, PDGFRA, AK4, CXCL14, MTERF3, MMD, EIF2S2, ADM, JPT1, MKKS, SLCO3A1, TMEM97, COA3, AFG2B, L1CAM, CTSC, HSPA4, ZNF652, TFPI2, TGFBI, OLFM1, GPX3, CA2,
TYMS, MAF, ABCC1, NOP56, VCAM1, SEMA3C, EIF5A, IRF8, REEP1, CHSY1, HSD11B2, PRPS2, RGS2, DONSON, ERLIN1, NPTX2, AKR1C2, SOWAHC, FZD5, PBLD, BCL2L1, C4BPA, NUP85, DDX39A

Down-regulated or lower (243):
AAMDC, ACTA2, ACTG2, AGR2, AHNAK2, AK1, ALDH3B1, ALDH3B2, APOC1, APOD, ARHGAP29, ARHGAP32, ASCL1, ATF3, AXIN1, BAG1, BAX, BBOX1, BCL3, BEX4, BHLHE41, BPIFA1, CA6, CALCA, CALML3,
CALML5, CAPN3, CCDC170, CCDC85B, CCN2, CD3E, CDH2, CHD7, CHI3L1, CHRNA3, CLDN3, CLDN4, CLDN7, CLEC11A, CLIC3, COBL, COL9A2, COX7A1, CRIP1, CRYAB, CST6, CTSD, CTSG, CTTN, CX3CR1,
CXCL2, CXCL8, DACH1, DDAH1, DDIT3, DIRAS3, DLK1, DLST, DPP6, DSC1, DSP, E2F2, ECM1, ELAVL1, ELF3, ELOVL5, EMP1, ENTPD3, ESR1, ESRP1, FABP7, FADS2, FAR2, FBN2, FBXO11,
FLG, FOXC1, FOXJ1, FST, FXYD3, GABRP, GAS1, GSTA4, GTF2IRD1, GYPC, HAS2, HBD, HMGCS1, HOOK2, HOPX, HTRA1, ICA1, ID4, INPPL1, IPO13, IRF6, IRS2, ITGA2B, KLK10, KLK11,
KLK5, KLK6, KLK7, KLK8, KRT1, KRT14, KRT15, KRT2, KRT23, KRT7, LBH, LCN2, LEF1, LMOD1, LRP4, LRRC15, LTBP2, LTF, LY6D, MAFF, MAMLD1, MAP7D1, MAPT, MBP, ME1,
MEAF6, MEF2C, MEF2D, MEIS1, MELK, METRN, MFGE8, MINDY1, MLF1, MLPH, MMP7, MSRB2, MT1X, MXRA5, MYB, MYH14, MYLK, MYO6, NEBL, NEDD9, NID2, NOTCH3, NR1D2, NTS, OLFML2B,
ORAI3, OXTR, PADI2, PAQR6, PCP4, PDCD4, PDZK1IP1, PEBP1, PECR, PHIP, PHYH, PIP, PJA2, PKP1, PLEKHB1, PMEL, PMP2, PNKP, POLR2L, POSTN, PPBP, PRKCH, PRKCQ, PTN, PTP4A1,
PUF60, RAB25, RBP1, RCAN1, RELB, RPL36, RPL39L, RPS27L, RRS1, S100A7, S100A8, S100A9, S100P, SCD5, SCEL, SCGB2A2, SERPINB2, SERPINB7, SESN1, SFRP4, SIX1, SLC67A1, SNCA, SORBS2, SOX10,
SPP1, SPRR1A, SPRR1B, SRC, ST6GALNAC2, SULF1, SVIL, SYNM, TACC2, TACSTD2, TAF10, TAF15, TARP, TCHH, TCN1, TENM4, TESC, TFF1, TFF3, TG, THBS2, THNSL2, TIMP3, TIMP4, TLR4,
TM7SF2, TMEM134, TNFAIP3, TP63, TPD52L1, TPM2, TRAPPC3, TRIM29, TSC22D4, TSPAN1, TTC39A, TUFT1, TYRP1, VTCN1, VWA5A, WDTC1, YBX3, ZNF117

Gene set: Vismodegib
